Organism: Homo sapiens
Source: Enrichr library LINCS L1000 Chem Pert
Set type: genes differentially expressed after treatment with a drug or compound
Resource: https://clue.io/

Up-regulated or higher (108):
- ADD3 (adducin 3)
- ADRA1A (adrenoceptor alpha 1A)
- ALDOB (aldolase, fructose-bisphosphate B)
- AMDHD2 (amidohydrolase domain containing 2)
- ANO1 (anoctamin 1)
- ANO2 (anoctamin 2)
- APEH (acylaminoacyl-peptide hydrolase)
- ARHGEF10 (Rho guanine nucleotide exchange factor 10)
- BAP1 (BRCA1 associated deubiquitinase 1)
- BSPRY (B-box and SPRY domain containing)
- BTN2A2 (butyrophilin subfamily 2 member A2)
- C11orf71 (chromosome 11 open reading frame 71)
- CAPZA2 (capping actin protein of muscle Z-line subunit alpha 2)
- CCDC59 (coiled-coil domain containing 59)
- CD44 (CD44 molecule (IN blood group))
- CENPC (centromere protein C)
- CMAS (cytidine monophosphate N-acetylneuraminic acid synthetase)
- DICER1 (dicer 1, ribonuclease III)
- DTNA (dystrobrevin alpha)
- DVL1 (dishevelled segment polarity protein 1)
- EDA (ectodysplasin A)
- EDEM3 (ER degradation enhancing alpha-mannosidase like protein 3)
- EPS8 (EGFR pathway substrate 8, signaling adaptor)
- ERBB3 (erb-b2 receptor tyrosine kinase 3)
- ESR1 (estrogen receptor 1)
- FAM234B (family with sequence similarity 234 member B)
- FNBP1 (formin binding protein 1)
- GAL (galanin and GMAP prepropeptide)
- GPR107 (G protein-coupled receptor 107)
- HACL2 (2-hydroxyacyl-CoA lyase 2)
- HAVCR1 (hepatitis A virus cellular receptor 1)
- HINT1 (histidine triad nucleotide binding protein 1)
- HMGA2 (high mobility group AT-hook 2)
- HMOX1 (heme oxygenase 1)
- HNF4G (hepatocyte nuclear factor 4 gamma)
- HSP90B1 (heat shock protein 90 beta family member 1)
- HSPH1 (heat shock protein family H (Hsp110) member 1)
- IFNA14 (interferon alpha 14)
- IL16 (interleukin 16)
- IL17RC (interleukin 17 receptor C)
- IL21R (interleukin 21 receptor)
- INSL4 (insulin like 4)
- INVS (inversin)
- ITGB3 (integrin subunit beta 3)
- ITGB5 (integrin subunit beta 5)
- ITGB6 (integrin subunit beta 6)
- ITPK1 (inositol-tetrakisphosphate 1-kinase)
- KHDRBS3 (KH RNA binding domain containing, signal transduction associated 3)
- KIF15 (kinesin family member 15)
- KIF5B (kinesin family member 5B)
- KLF9 (KLF transcription factor 9)
- KLHL21 (kelch like family member 21)
- KLHL35 (kelch like family member 35)
- KLK13 (kallikrein related peptidase 13)
- LAMA4 (laminin subunit alpha 4)
- LAMP2 (lysosome associated membrane protein 2)
- LAP3 (leucine aminopeptidase 3)
- LOX (lysyl oxidase)
- MACO1 (macoilin 1)
- MAU2 (MAU2 sister chromatid cohesion factor)
- MBNL1 (muscleblind like splicing regulator 1)
- MELK (maternal embryonic leucine zipper kinase)
- MYO1F (myosin IF)
- NABP1 (nucleic acid binding protein 1)
- NOX4 (NADPH oxidase 4)
- NPBWR2 (neuropeptides B and W receptor 2)
- NPEPL1 (aminopeptidase like 1)
- NPTN (neuroplastin)
- NR0B1 (nuclear receptor subfamily 0 group B member 1)
- NR0B2 (nuclear receptor subfamily 0 group B member 2)
- NR2F6 (nuclear receptor subfamily 2 group F member 6)
- NR3C1 (nuclear receptor subfamily 3 group C member 1)
- NR4A2 (nuclear receptor subfamily 4 group A member 2)
- NUDT21 (nudix hydrolase 21)
- PHGDH (phosphoglycerate dehydrogenase)
- PKLR (pyruvate kinase L/R)
- PLCB3 (phospholipase C beta 3)
- PLXNB2 (plexin B2)
- PMP22 (peripheral myelin protein 22)
- PMPCA (peptidase, mitochondrial processing subunit alpha)
- PNLIPRP2 (pancreatic lipase related protein 2 (gene/pseudogene))
- PRCP (prolylcarboxypeptidase)
- PRDM4 (PR/SET domain 4)
- PRR14 (proline rich 14)
- PTK2B (protein tyrosine kinase 2 beta)
- PTMA (prothymosin alpha)
- PTPN21 (protein tyrosine phosphatase non-receptor type 21)
- RARB (retinoic acid receptor beta)
- REEP4 (receptor accessory protein 4)
- RNF34 (ring finger protein 34)
- RPA1 (replication protein A1)
- RREB1 (ras responsive element binding protein 1)
- SOX11 (SRY-box transcription factor 11)
- ST3GAL6 (ST3 beta-galactoside alpha-2,3-sialyltransferase 6)
- STK38 (serine/threonine kinase 38)
- TADA3 (transcriptional adaptor 3)
- TBC1D1 (TBC1 domain family member 1)
- TCP10L3 (t-complex 10 like 3 (pseudogene))
- TRPM3 (transient receptor potential cation channel subfamily M member 3)
- TSPAN6 (tetraspanin 6)
- UBE2C (ubiquitin conjugating enzyme E2 C)
- UBQLN2 (ubiquilin 2)
- UTP25 (UTP25 small subunit processome component)
- VAMP2 (vesicle associated membrane protein 2)
- VIPAS39 (VPS33B interacting protein, apical-basolateral polarity regulator, spe-39 homolog)
- VPS26C (VPS26 endosomal protein sorting factor C)
- ZNF407 (zinc finger protein 407)
- ZNF586 (zinc finger protein 586)

Down-regulated or lower (100):
- ABCF3 (ATP binding cassette subfamily F member 3)
- ADAM23 (ADAM metallopeptidase domain 23)
- ADAM28 (ADAM metallopeptidase domain 28)
- ADGRB3 (adhesion G protein-coupled receptor B3)
- ADGRL2 (adhesion G protein-coupled receptor L2)
- ADH5 (alcohol dehydrogenase 5 (class III), chi polypeptide)
- ADM (adrenomedullin)
- AFF1 (ALF transcription elongation factor 1)
- AGPAT1 (1-acylglycerol-3-phosphate O-acyltransferase 1)
- AIMP2 (aminoacyl tRNA synthetase complex interacting multifunctional protein 2)
- AKT3 (AKT serine/threonine kinase 3)
- ALDH3B1 (aldehyde dehydrogenase 3 family member B1)
- ALDH7A1 (aldehyde dehydrogenase 7 family member A1)
- ALOXE3 (arachidonate epidermal lipoxygenase 3)
- ANXA9 (annexin A9)
- AP3S2 (adaptor related protein complex 3 subunit sigma 2)
- AP4E1 (adaptor related protein complex 4 subunit epsilon 1)
- APOOL (apolipoprotein O like)
- AQP1 (aquaporin 1 (Colton blood group))
- ARHGAP33 (Rho GTPase activating protein 33)
- ASAH1 (N-acylsphingosine amidohydrolase 1)
- ASS1 (argininosuccinate synthase 1)
- ATF6 (activating transcription factor 6)
- ATP6V0A2 (ATPase H+ transporting V0 subunit a2)
- ATP6V1D (ATPase H+ transporting V1 subunit D)
- ATXN10 (ataxin 10)
- BCAT2 (branched chain amino acid transaminase 2)
- BEX4 (brain expressed X-linked 4)
- CA4 (carbonic anhydrase 4)
- CACNB1 (calcium voltage-gated channel auxiliary subunit beta 1)
- CBLB (Cbl proto-oncogene B)
- CCDC33 (coiled-coil domain containing 33)
- CCDC40 (coiled-coil domain 40 molecular ruler complex subunit)
- CCL18 (C-C motif chemokine ligand 18)
- CCL5 (C-C motif chemokine ligand 5)
- CD55 (CD55 molecule (Cromer blood group))
- CHCHD7 (coiled-coil-helix-coiled-coil-helix domain containing 7)
- CHD3 (chromodomain helicase DNA binding protein 3)
- CHKA (choline kinase alpha)
- CLDN7 (claudin 7)
- CLN3 (CLN3 lysosomal/endosomal transmembrane protein, battenin)
- CLUL1 (clusterin like 1)
- CNTNAP1 (contactin associated protein 1)
- COL1A1 (collagen type I alpha 1 chain)
- COPE (coat protein complex I subunit epsilon)
- CRYZ (crystallin zeta)
- CTNNA1 (catenin alpha 1)
- DCP1A (decapping mRNA 1A)
- DCPS (decapping enzyme, scavenger)
- DDB2 (damage specific DNA binding protein 2)
- DECR2 (2,4-dienoyl-CoA reductase 2)
- DHRS2 (dehydrogenase/reductase 2)
- DLGAP1 (DLG associated protein 1)
- DNAH3 (dynein axonemal heavy chain 3)
- DRD1 (dopamine receptor D1)
- DSCR4 (Down syndrome critical region 4)
- DSP (desmoplakin)
- DYRK2 (dual specificity tyrosine phosphorylation regulated kinase 2)
- EGFR (epidermal growth factor receptor)
- EHMT1 (euchromatic histone lysine methyltransferase 1)
- EIF1AX (eukaryotic translation initiation factor 1A X-linked)
- ELK1 (ETS transcription factor ELK1)
- ELK4 (ETS transcription factor ELK4)
- EPHB3 (EPH receptor B3)
- EVA1B (eva-1 homolog B)
- FAM184A (family with sequence similarity 184 member A)
- FLT1 (fms related receptor tyrosine kinase 1)
- FLVCR2 (FLVCR choline and putative heme transporter 2)
- FOXD2 (forkhead box D2)
- GABRA4 (gamma-aminobutyric acid type A receptor subunit alpha4)
- GSTZ1 (glutathione S-transferase zeta 1)
- HBB (hemoglobin subunit beta)
- HDAC6 (histone deacetylase 6)
- HLA-DMA (major histocompatibility complex, class II, DM alpha)
- HLA-DQB1 (major histocompatibility complex, class II, DQ beta 1)
- HRH4 (histamine receptor H4)
- HTR2C (5-hydroxytryptamine receptor 2C)
- IFT81 (intraflagellar transport 81)
- ITCH (itchy E3 ubiquitin protein ligase)
- NAV2 (neuron navigator 2)
- NGRN (neugrin, neurite outgrowth associated)
- NTRK2 (neurotrophic receptor tyrosine kinase 2)
- OXA1L (OXA1L mitochondrial inner membrane insertase)
- PLEKHM1 (pleckstrin homology and RUN domain containing M1)
- PPARG (peroxisome proliferator activated receptor gamma)
- PRB1 (proline rich protein BstNI subfamily 1)
- PUM2 (pumilio RNA binding family member 2)
- RUVBL1 (RuvB like AAA ATPase 1)
- SATB1 (SATB homeobox 1)
- SGCB (sarcoglycan beta)
- SLC25A5 (solute carrier family 25 member 5)
- SMARCA4 (SWI/SNF related BAF chromatin remodeling complex subunit ATPase 4)
- SPAG7 (sperm associated antigen 7)
- STAT5B (signal transducer and activator of transcription 5B)
- SUGCT (succinyl-CoA:glutarate-CoA transferase)
- TOR1A (torsin family 1 member A)
- TRAM2 (translocation associated membrane protein 2)
- ZNF821 (zinc finger protein 821)
- ZNF83 (zinc finger protein 83)
- ZNF862 (zinc finger protein 862)

Set: CPC006 SNGM 6H-menadione-10.0
